Organism: Homo sapiens
Source: Harmonizome dataset Carcinogenome Chemical Perturbation Carcinogenicity Signatures
Set type: small molecule perturbation
Association: gene-small molecule perturbation associations by differential expression of gene following small molecule perturbation
Measurement: gene expression by L1000 assay

Increased expression (32):
MYLK, NUDT9, CYCS, CIAO3, DYNLT3, C2CD2, NR3C1, MINDY1, CCL2, SNAP25, LCN2, ABCC5, ABHD6, SMARCD2, GPATCH8, PRKCH, SCRN1, ABCA5, UAP1, UCKL1, CHEK2, NENF, GNAI1, DGAT1, NEFM,
SLC25A32, JADE2, MBOAT7, RCN3, UBE2S, TMEM260, AFTPH

Decreased expression (39):
- DNAJA3 (DnaJ heat shock protein family (Hsp40) member A3)
- IARS2 (isoleucyl-tRNA synthetase 2, mitochondrial)
- MRPS2 (mitochondrial ribosomal protein S2)
- ADI1 (acireductone dioxygenase 1)
- FASTKD5 (FASTK mitochondrial RNA regulator 5)
- CAB39 (calcium binding protein 39)
- CNDP2 (carnosine dipeptidase 2)
- THAP11 (THAP domain containing 11)
- TRIB3 (tribbles pseudokinase 3)
- SMNDC1 (survival motor neuron domain containing 1)
- PGAM4 (phosphoglycerate mutase family member 4)
- OXA1L (OXA1L mitochondrial inner membrane insertase)
- SLC35F2 (solute carrier family 35 member F2)
- TSEN2 (tRNA splicing endonuclease subunit 2)
- ZBP1 (Z-DNA binding protein 1)
- LSM5 (LSM5 homolog, U6 small nuclear RNA and mRNA degradation associated)
- ADCY7 (adenylate cyclase 7)
- MACF1 (microtubule actin crosslinking factor 1)
- IL5 (interleukin 5)
- RAI14 (retinoic acid induced 14)
- ACAD8 (acyl-CoA dehydrogenase family member 8)
- TAF13 (TATA-box binding protein associated factor 13)
- CLEC7A (C-type lectin domain containing 7A)
- USP6NL (USP6 N-terminal like)
- UBASH3A (ubiquitin associated and SH3 domain containing A)
- ATF5 (activating transcription factor 5)
- UBXN8 (UBX domain protein 8)
- UBIAD1 (UbiA prenyltransferase domain containing 1)
- CSF2RB (colony stimulating factor 2 receptor subunit beta)
- ESYT1 (extended synaptotagmin 1)
- HSD17B10 (hydroxysteroid 17-beta dehydrogenase 10)
- SAE1 (SUMO1 activating enzyme subunit 1)
- TRADD (TNFRSF1A associated via death domain)
- TRIM68 (tripartite motif containing 68)
- LILRA5 (leukocyte immunoglobulin like receptor A5)
- ABCB11 (ATP binding cassette subfamily B member 11)
- TMEM186 (transmembrane protein 186)
- WNT7A (Wnt family member 7A)
- OBP2B (odorant binding protein 2B)

Gene set: CRCGN012_HEPG2_24H:A22
p-anisidine.hcl 4.92 um perturbation at 24 h in HEPG2 (Carcinogenome)
